Gene set: LY-294002-1177
Species: Homo sapiens
Database: Harmonizome dataset CMAP Signatures of Differentially Expressed Genes for Small Molecules
Set type: small molecule perturbation
Association: gene-small molecule associations by differential expression of gene following small molecule perturbation
Measurement: gene expression by microarray

Increased expression (99):
- SULT1A2 (sulfotransferase family 1A member 2)
- ALDH3A2 (aldehyde dehydrogenase 3 family member A2)
- SREBF1 (sterol regulatory element binding transcription factor 1)
- H2BC7 (H2B clustered histone 7)
- DNAJC1 (DnaJ heat shock protein family (Hsp40) member C1)
- CD59 (CD59 molecule (CD59 blood group))
- MED20 (mediator complex subunit 20)
- FAM149B1 (family with sequence similarity 149 member B1)
- JRK (Jrk helix-turn-helix protein)
- PSEN1 (presenilin 1)
- ZFTA (zinc finger translocation associated)
- KLHL24 (kelch like family member 24)
- APOLD1 (apolipoprotein L domain containing 1)
- UNC119 (unc-119 lipid binding chaperone)
- C6orf47 (chromosome 6 open reading frame 47)
- GTF2IRD1 (GTF2I repeat domain containing 1)
- TAF6L (TATA-box binding protein associated factor 6 like)
- H2BC9 (H2B clustered histone 9)
- PAQR6 (progestin and adipoQ receptor family member 6)
- SRD5A1 (steroid 5 alpha-reductase 1)
- AKAP10 (A-kinase anchoring protein 10)
- ARMCX4 (armadillo repeat containing X-linked 4)
- TUFT1 (tuftelin 1)
- DDAH2 (DDAH family member 2, ADMA-independent)
- IGFLR1 (IGF like family receptor 1)
- ZNF10 (zinc finger protein 10)
- STX5 (syntaxin 5)
- H2AC17 (H2A clustered histone 17)
- IGHMBP2 (immunoglobulin mu DNA binding protein 2)
- SNX13 (sorting nexin 13)
- EIF1 (eukaryotic translation initiation factor 1)
- H3C10 (H3 clustered histone 10)
- EPHX1 (epoxide hydrolase 1)
- RNF126P1 (ring finger protein 126 pseudogene 1)
- GLS (glutaminase)
- NR1H3 (nuclear receptor subfamily 1 group H member 3)
- PTPRS (protein tyrosine phosphatase receptor type S)
- H2BC8 (H2B clustered histone 8)
- NR4A3 (nuclear receptor subfamily 4 group A member 3)
- H2AC6 (H2A clustered histone 6)
- MTHFR (methylenetetrahydrofolate reductase)
- H2AC11 (H2A clustered histone 11)
- GLIPR1 (GLI pathogenesis related 1)
- CDHR2 (cadherin related family member 2)
- H2BC5 (H2B clustered histone 5)
- SLC35E2A (solute carrier family 35 member E2A (pseudogene))
- FOS (Fos proto-oncogene, AP-1 transcription factor subunit)
- SKI (SKI proto-oncogene)
- LOC390998
- H2BC21 (H2B clustered histone 21)
- BUB1 (BUB1 mitotic checkpoint serine/threonine kinase)
- H3C8 (H3 clustered histone 8)
- RIN3 (Ras and Rab interactor 3)
- SSH3 (slingshot protein phosphatase 3)
- BCL3 (BCL3 transcription coactivator)
- SPTAN1 (spectrin alpha, non-erythrocytic 1)
- MYH14 (myosin heavy chain 14)
- SCARB2 (scavenger receptor class B member 2)
- LZTS3 (leucine zipper tumor suppressor family member 3)
- DNAJB12 (DnaJ heat shock protein family (Hsp40) member B12)
- TRA2A (transformer 2 alpha homolog)
- RASGRP2 (RAS guanyl releasing protein 2)
- NIPSNAP3B (nipsnap homolog 3B)
- SAT1 (spermidine/spermine N1-acetyltransferase 1)
- HNRNPD (heterogeneous nuclear ribonucleoprotein D)
- FTH1 (ferritin heavy chain 1)
- PDLIM7 (PDZ and LIM domain 7)
- PER1 (period circadian regulator 1)
- DUSP2 (dual specificity phosphatase 2)
- CYP3A5 (cytochrome P450 family 3 subfamily A member 5)
- SLC31A1 (solute carrier family 31 member 1)
- COL11A2 (collagen type XI alpha 2 chain)
- HEXIM1 (HEXIM P-TEFb complex subunit 1)
- KRCC1 (lysine rich coiled-coil 1)
- PBXIP1 (PBX homeobox interacting protein 1)
- IL6ST (interleukin 6 cytokine family signal transducer)
- PIK3R1 (phosphoinositide-3-kinase regulatory subunit 1)
- MXD3 (MAX dimerization protein 3)
- STX7 (syntaxin 7)
- OAS2 (2'-5'-oligoadenylate synthetase 2)
- TSGA10 (testis specific 10)
- CEACAM6 (CEA cell adhesion molecule 6)
- PIGO (phosphatidylinositol glycan anchor biosynthesis class O)
- ZCCHC24 (zinc finger CCHC-type containing 24)
- TRIM62 (tripartite motif containing 62)
- GLRX (glutaredoxin)
- BTG2 (BTG anti-proliferation factor 2)
- PRMT2 (protein arginine methyltransferase 2)
- CLEC11A (C-type lectin domain containing 11A)
- NR4A2 (nuclear receptor subfamily 4 group A member 2)
- NR4A1 (nuclear receptor subfamily 4 group A member 1)
- PTGES2 (prostaglandin E synthase 2)
- H4C8 (H4 clustered histone 8)
- ALAD (aminolevulinate dehydratase)
- CREM (cAMP responsive element modulator)
- TBCD (tubulin folding cofactor D)
- ASPSCR1 (ASPSCR1 tether for SLC2A4, UBX domain containing)
- F11R (F11 receptor)
- MT2A (metallothionein 2A)

Decreased expression (100):
LGR4, PIEZO1, HSPA8, RARS1, MYC, MRPS34, P2RY6, ANKRD55, STRA13, MMP2, DPH2, ARID3B, SLC39A14, KCNN2, NABP2, CA2, ANKRD36, WT1, PTDSS2, MCM3AP-AS1, PUM3, MRTO4, HSPH1, DDX10, IRF8,
PUS7, SLC38A6, MFSD12, ADAMTS1, RRS1, MS4A6A, ITGAL, ERN2, SLC39A4, NAT10, INHBE, TRAC, TFB2M, TERT, CHAC1, HOPX, PPP1R14B, PRKCZ, CGREF1, BHLHE41, PDGFD, ADRB2, CXCR2, ADORA2B, KCNA3,
NME4, CISH, BAHCC1, CTSG, NSMF, ZNF593, RTL8C, GRAMD1B, RGS13, PUS1, NOL6, GGTLC1, GFI1, CHST10, TRMU, ZNF692, METTL1, GNA12, MRPL12, PCOLCE2, ZNF767P, TYW2, CCDC86, WDR3, MRPL4,
CLDN15, CAPN15, POLR1F, SNHG3, ENO2, NR1D2, CCNA1, PRRG4, PFAS, HSPA4L, C8orf33, DDX54, DYM, ADGRA3, ANXA3, ZDHHC11, KCNK5, CCL2, DHRS9, RHOH, PRTN3, PPARG, PNOC, RRP1, SERPINB2
